Set: Wapcre Rank Brca1 P53 GSE71362 1
Species: Mus musculus
Database: Enrichr library RNAseq Automatic GEO Signatures Mouse
Study: GSE71362
Set type: genes differentially expressed between conditions of a GEO RNA-seq study

Up-regulated or higher (250):
1500009L16Rik, 1700048O20Rik, 2610042L04Rik, Abcc8, Abhd4, Abtb3, AC244694.1, Adamdec1, Adamts17, Agtr1a, Ahi1, Ajuba, Aldh3a1, Alk, Alox12, Ankrd65, Anks1b, Antxr1, Apobec1, Art4, Bnc1, AW011738, Axl, Bcam, Begain,
Bmp7, Calca, Camk4, Casq2, Castor2, Ccna1, Ccnd1, Ccnd2, Cdh3, Chi3l1, Chst11, Ckap4, Clip4, Clxn, Cntfr, Col17a1, Col7a1, Cpxm2, Cryab, Cxcl15, Cyp3a57, Dapl1, Ddit4l, Def6, Defb1,
Dgki, Diras2, Dkk3, Dlk2, Dll1, Dlx3, Dnase1l3, Dpysl4, Drd4, Efnb1, Egflam, Elovl4, Ephb1, Ephx1, Eva1c, Exoc3l4, Eya1, Fads3, Fam114a1, Fam25a, Fam90a1a, Fat2, Fgb, Fgf1, Fgfr2,
Fgfr3, Fjx1, Foxo1, Foxo6, Foxp1, Fzd1, Fzd10, Gabra4, Gadd45g, Gjb3, Gjb6, Gm10288, Gm10340, Gm11868, Gm12481, Gm13841, Gm21083, Gm21149, Gm21983, Gm266, Gm3194, Gm3512, Gm4294, Gm5398, Gm8210,
Gnai1, Gpr179, Gprc5b, Grm4, Gsta4, Gxylt2, Hes1, Hopx, Hoxb2, Hoxb3, Id4, Igdcc3, Igsf1, Insc, Irx4, Ism1, Itih2, Jag1, Jag2, Kcnh1, Kcns1, Kctd4, Kif26a, Klk8, Krt17,
Krt42, Krt5, Krt75, Krt90, Lama1, Lama3, Lbhd2, Lfng, Lhfpl1, Lhx9, Lrfn5, Lrig3, Lrrc8c, Matn2, Mest, Mgst2, Mkrn3, Mmp14, Mn1, Moxd1, Mst1, Msx2, Mycn, N4bp2l1, Nav2,
Nectin1, Niban1, Notum, Npw, Nrxn3, Nxn, Ogfr, Olfm4, Id3, Orai2, Oxtr, Padi1, Panx3, Pard6g, Pbx3, Pcp4, Pdgfa, Penk, Perp, Pgr, Phactr2, Phlda3, Phyhip, Pianp, Piwil2,
Piwil4, Pla2r1, Plch2, Plk2, Plp1, Plpp1, Porcn, Pou2af1, Prdm5, Prelp, Ptch2, Ptchd4, Pygo1, R3hdml, Rbm20, Rbms3, Reep6, Rflnb, Rhbdl3, Ror2, RP24-152F23.1, RP24-152F23.5, Rpl10-ps3, Rpl17-ps8, Rpl21-ps8,
Rpl27-ps3, Rps27a-ps3, Rspo4, Runx2, S100a3, Scube3, Sdc2, Serpinb10, Serpinb11, Serpinb6b, Sertm1, Sez6l, Slc16a11, Slc7a2, Snai2, Snap25, Speer4e2, Stim1, Sv2c, Tal2, Tex36, Tfap2b, Them5, Timp3, Tlcd4,
Tll2, Tmem132b, Tmem150c, Tmem260, Tnfaip2, Tph1, Trim29, Trnp1, Trp63, Trp73, Tshz2, Ttyh1, Ugt1a6a, Ugt1a6b, Upk1b, Vxn, Wdfy1, Wnt6, Zfhx4, Zfp105, Zfp219, Zfp365, Zfp503, Zfp781b, Zfp853

Down-regulated or lower (250):
1700025G04Rik, Aass, Acox2, Acp1, Acsl1, Acsl4, Adamts14, Adamts16, Adamts4, Adtrp, Akap12, Akt3, Aldoc, Alkal2, Ankrd23, Anpep, Anxa6, Ap3s1-ps1, Aqp2, Aqp5, Arnt2, Asap2, Atf7, Atic, Atp6v1c2,
Atp8b5, B3galt5, BC021767, Bcl9, Bin1, C1qtnf1, C1qtnf3, Capza2, Cav2, Cbx5, Ccl20, Ccn4, Ccnb1ip1, Cd209d, Cd209f, Cd209g, Cdhr4, Cfi, Chadl, Chka, Chsy1, Ciao2a, Cilp, Cldn2, Cmya5,
Col1a1, Col1a2, Col24a1, Col27a1, Col3a1, Col5a1, Coro2a, Cpa3, Cpne7, Cpsf3, Cradd, Creb3l1, Csn1s2a, Csn1s2b, Cxcr4, Dars1, Dbi, Ddah1, Ddx1, Dio3, Dock3, Dock8, Dpt, Duox1, Efemp1,
Eid2, Eif4a-ps4, Elmo1, Elovl6, Emilin2, Erfe, Erich2, Errfi1, Faim2, Fam3c, Faxc, Fbl-ps2, Fbn1, Fbxo27, Fcrl2, Fmn1, Fmn2, Fras1, Ftl1-ps1, Fzd5, G2e3, G430095P16Rik, Galnt7, Gcnt1, GM10040,
Gm10123, Gm10233, Gm10259, Gm10384, Gm12669, Gm20661, Gm28661, Gm3500, Gm37559, Gm43555, Gm6750, Gramd1a, Gtpbp3, Hmga2, Cpd, Idh1, Idi1-ps1, Ier3, Ifngr2, Igf2bp1, Igf2bp3, Igfbp5, Inpp4b, Inppl1, Itga8,
Itgam, Ivns1abp, Kcnn4, Kcnu1, Kdg4-ps1, Krt27, Lalba, Lao1, Ldb3, Dld, Lilrb4b, Lox, Loxl1, Lsm8, Lum, Lyz2, Mafb, Mageb16, Map3k13, Lpcat4, Med12l, Met, Mfap4, Mfap5, Morc1,
Mospd4, Mpz, Mrpl48-ps, Ms4a14, Pip, Mtcl3, Mup13, Myl1, Myo10, Nav3, Ncald, Ndrg4, Nol10, Noxo1, Npnt, Nr4a1, Ntrk2, Ogfrl1, Ogn, Osbpl6, Pcdh9, Pde4c, Pde9a, Pglyrp1, Pi16,
Plcg2, Plcxd2, Ppfibp2, Ppm1h, Ppp2r3c, Psme4, Rap2c, Rarres2, Rassf3, Rhoq, Rin2, Ripply1, Sag, Rpl36a-ps1, Scly, Scube1, Sec16b, Secisbp2l, Sema3d, Sema7a, Serpina3m, Serpine1, Sfmbt2, Sfrp4, Shf,
Six4, Slc26a9, Slc28a2, Slc28a3, Slc38a1, Slc5a7, Snrpn, Socs2, Xdh, Spag17, Srp54a, Ssbp4, Stambpl1, Stxbp6, Susd5, Syne4, Syt13, Tead4, Tenm4, Tfrc, Thbs1, Thbs4, Timd2, Timp1, Tlcd2,
Tmem183a, Tnfrsf11a, Tnfrsf1b, Tnik, Tnxb, Lcp1, Traf4, Trak2, Trf, Trib3, Trim11, Trim46, Ttc39a, Tuba1a, Ubxn2a, Unc5cl, Vipr2, Vps13c, Wap, Xbp1, Ywhaq, Zdhhc2, Zfhx3, Zfp239, Zfp395
